MGS595 Human old adult vast lat male v female GSE25941
Homo sapiens, Enrichr library SysMyo Muscle Gene Sets

Study: GSE25941
Set type: genes differentially expressed in disease samples or models against controls
Resource: http://sys-myo.rhcloud.com/

Up-regulated or higher (32):
ACSM5, AKTIP, AMN1, CEACAM19, CHCHD10, CTNNBIP1, EIF1AY, EYA1, GRSF1, GRTP1-AS1, IRX3, KDM5D, NABP2, NMNAT1, NUCB1, NUDT7, P2RY8, PIWIL2, RNF10, RPS4Y1, SC5D, SFXN4, SLC25A11, SNHG14, STAU2,
TPI1, TTTY10, TTTY14, TXLNGY, USP9Y, UTY, WWP1
